BRD-K25737009_-666_A375_6.0_h_40.0_um
Homo sapiens, Harmonizome dataset LINCS L1000 CMAP Signatures of Differentially Expressed Genes for Small Molecules

Set type: small molecule perturbation
Association: gene-small molecule associations by differential expression of gene following small molecule perturbation
Measurement: gene expression by L1000 assay

Increased expression (46):
- 1060P11.3
- ATF3 (activating transcription factor 3)
- AZGP1 (alpha-2-glycoprotein 1, zinc-binding)
- CCL20 (C-C motif chemokine ligand 20)
- CD40 (CD40 molecule)
- CHI3L1 (chitinase 3 like 1)
- CLDN3 (claudin 3)
- CRABP2 (cellular retinoic acid binding protein 2)
- CX3CL1 (C-X3-C motif chemokine ligand 1)
- DDIT3 (DNA damage inducible transcript 3)
- DNAJB1 (DnaJ heat shock protein family (Hsp40) member B1)
- DUSP1 (dual specificity phosphatase 1)
- EGR1 (early growth response 1)
- EIF5A (eukaryotic translation initiation factor 5A)
- EPAS1 (endothelial PAS domain protein 1)
- FTH1 (ferritin heavy chain 1)
- GADD45A (growth arrest and DNA damage inducible alpha)
- GADD45B (growth arrest and DNA damage inducible beta)
- H1-2 (H1.2 linker histone, cluster member)
- H2BC8 (H2B clustered histone 8)
- HERPUD1 (homocysteine inducible ER protein with ubiquitin like domain 1)
- HMOX1 (heme oxygenase 1)
- HSPA6 (heat shock protein family A (Hsp70) member 6)
- IER5 (immediate early response 5)
- ISG20 (interferon stimulated exonuclease gene 20)
- JUN (Jun proto-oncogene, AP-1 transcription factor subunit)
- JUNB (JunB proto-oncogene, AP-1 transcription factor subunit)
- JUND (JunD proto-oncogene, AP-1 transcription factor subunit)
- KLF4 (KLF transcription factor 4)
- MMP1 (matrix metallopeptidase 1)
- MT1E (metallothionein 1E)
- MT1F (metallothionein 1F)
- MT1G (metallothionein 1G)
- MT1H (metallothionein 1H)
- MZB1 (marginal zone B and B1 cell specific protein)
- NFKBIA (NFKB inhibitor alpha)
- NT5E (5'-nucleotidase ecto)
- PMAIP1 (phorbol-12-myristate-13-acetate-induced protein 1)
- PPP1R15A (protein phosphatase 1 regulatory subunit 15A)
- PYCARD (PYD and CARD domain containing)
- ROBO1 (roundabout guidance receptor 1)
- SHB (SH2 domain containing adaptor protein B)
- TCEAL2 (transcription elongation factor A like 2)
- VEGFA (vascular endothelial growth factor A)
- XIST (X inactive specific transcript)
- ZFP36 (ZFP36 zinc finger CCCH-type)

Decreased expression (68):
- NR2F2 (nuclear receptor subfamily 2 group F member 2)
- PRSS23 (serine protease 23)
- MTCL1 (microtubule crosslinking factor 1)
- SEPTIN11 (septin 11)
- CALU (calumenin)
- CDH2 (cadherin 2)
- CLTC (clathrin heavy chain)
- CLIC4 (CLIC family member 4)
- AKAP7 (A-kinase anchoring protein 7)
- FSTL1 (follistatin like 1)
- SRP54 (signal recognition particle 54)
- ICMT (isoprenylcysteine carboxyl methyltransferase)
- AKR1C3 (aldo-keto reductase family 1 member C3)
- CTR9 (CTR9 component of Paf1/RNA polymerase II complex)
- CCND1 (cyclin D1)
- BST2 (bone marrow stromal cell antigen 2)
- AMD1 (adenosylmethionine decarboxylase 1)
- VCAN (versican)
- NPY (neuropeptide Y)
- ELK3 (ETS transcription factor ELK3)
- ACACA (acetyl-CoA carboxylase alpha)
- LAMC1 (laminin subunit gamma 1)
- CHSY1 (chondroitin sulfate synthase 1)
- ACAT1 (acetyl-CoA acetyltransferase 1)
- SERPINE2 (serpin family E member 2)
- CCNA2 (cyclin A2)
- UBE3C (ubiquitin protein ligase E3C)
- DDX3Y (DEAD-box helicase 3 Y-linked)
- PIK3R4 (phosphoinositide-3-kinase regulatory subunit 4)
- RPS4Y1 (ribosomal protein S4 Y-linked 1)
- SLC26A2 (solute carrier family 26 member 2)
- CCNG1 (cyclin G1)
- MAP7 (microtubule associated protein 7)
- NOTCH2 (notch receptor 2)
- CEMIP2 (cell migration inducing hyaluronidase 2)
- SACS (sacsin molecular chaperone)
- B3GNT1
- CD59 (CD59 molecule (CD59 blood group))
- MRPS30 (mitochondrial ribosomal protein S30)
- ECI2 (enoyl-CoA delta isomerase 2)
- ARL6IP5 (ARF like GTPase 6 interacting protein 5)
- KDM5D (lysine demethylase 5D)
- CDC123 (cell division cycle 123)
- CPD (carboxypeptidase D)
- IFITM2 (interferon induced transmembrane protein 2)
- HOXC6 (homeobox C6)
- LBR (lamin B receptor)
- TSPAN3 (tetraspanin 3)
- JPT2 (Jupiter microtubule associated homolog 2)
- TAF15 (TATA-box binding protein associated factor 15)
- HLTF (helicase like transcription factor)
- TIPARP (TCDD inducible poly(ADP-ribose) polymerase)
- TLCD3A (TLC domain containing 3A)
- GGNBP2 (gametogenetin binding protein 2)
- DLGAP5 (DLG associated protein 5)
- STOM (stomatin)
- RPS11 (ribosomal protein S11)
- PRKAR1A (protein kinase cAMP-dependent type I regulatory subunit alpha)
- SLK (STE20 like kinase)
- MRFAP1L1 (Morf4 family associated protein 1 like 1)
- DAG1 (dystroglycan 1)
- CDC42 (cell division cycle 42)
- HACD2 (3-hydroxyacyl-CoA dehydratase 2)
- KLC1 (kinesin light chain 1)
- CHPT1 (choline phosphotransferase 1)
- GALNT1 (polypeptide N-acetylgalactosaminyltransferase 1)
- RCN2 (reticulocalbin 2)
- MKI67 (marker of proliferation Ki-67)
